Gene set: sirolimus-1059
Species: Homo sapiens
Database: Harmonizome dataset CMAP Signatures of Differentially Expressed Genes for Small Molecules
Set type: small molecule perturbation
Association: gene-small molecule associations by differential expression of gene following small molecule perturbation
Measurement: gene expression by microarray

Increased expression (98):
SPANXC, ALPK1, KIFAP3, HDAC6, LY6G5C, TMEM161A, KCNJ3, CBLB, METTL5, ANKRA2, MT1H, SKIC8, AMDHD2, OSBPL2, REPS2, ZNF24, ZNF226, CIRBP, AZI2, APOD, PRLR, PPP2R5D, MT1G, ZNF85, NUMA1,
COQ8A, PIGV, KLHL24, HOXC11, SLC25A37, ALG12, ERCC1, NBR1, CLN3, POFUT1, DET1, CYP20A1, SOS2, TADA2A, CEP43, RPS6KA5, NCKAP1, GOLGA4, NDST2, ABHD2, JRK, BCKDHB, RXRB, ZNF571, KRABD4,
TRIM33, H2AC14, COL9A2, PPM1A, NEDD9, OAZ3, N4BP2L2, UBB, ABCG1, PTTG3P, PCYOX1L, MT1F, ZNF510, PAQR6, DNAJB2, HTATIP2, LMCD1, ASH2L, FBXL15, ZNF428, HLA-G, POT1, TXNIP, CBX7, GM2A,
TNK1, PPP2R5C, FUT4, MYC, ERMAP, ILK, URGCP, HS1BP3, BNIP3L, ATRN, ZNF33B, ETHE1, ELF4, MXD4, SLC29A3, CCNG2, ZMYM2, C11orf71, PTMA, CCDC170, BCKDHA, IL15RA, TMPRSS4

Decreased expression (99):
ABT1, ADSS2, AHCTF1, ANKEF1, APPL1, ARHGAP11A, ARL4A, ASB6, ASCC2, CCDC86, CCNE1, CDC45, CEBPZ, CEP72, CHMP7, CHORDC1, CRY1, CSGALNACT2, DDX31, DPF2, DUSP14, DVL1, EDC3, EDC4, EDEM1,
ENTPD6, FHOD1, FIP1L1, FOXC1, GATAD2A, GCA, GCC1, GHR, GNL3, GRWD1, GTF2F2, GTPBP6, HEATR3, IER3, IFRD1, INSIG2, IPPK, ITPRID2, KATNBL1, KLHDC10, LRCH3, MDN1, MIR22HG, MKKS, MRGBP,
MTHFS, NABP2, NCAPD3, NOP2, NXN, OSBPL11, PAM16, PCNX4, PDCD11, PDZRN3, PFDN1, PGCKA1, PHACTR4, PHKG2, PHLDA2, PKN1, PLCG2, PLEKHO1, PLOD1, PRELID3B, PRMT7, PRR7, PTPN9, RAI14, REV1,
RIPK1, RPL23AP7, S100A6, SCAMP3, SCML1, SERINC5, SGTA, SIGIRR, SLC25A10, SLC4A2, SMYD5, SRRD, STEAP3, STRN4, SURF2, TAF2, THOP1, TMEM109, TRMT11, UNKL, UTP20, WDR3, YAF2, ZFP36
